Organism: Homo sapiens
Source: Harmonizome dataset Carcinogenome Chemical Perturbation Carcinogenicity Signatures
Set type: small molecule perturbation
Association: gene-small molecule perturbation associations by differential expression of gene following small molecule perturbation
Measurement: gene expression by L1000 assay

Increased expression (23):
- P4HTM (prolyl 4-hydroxylase, transmembrane)
- CXCL2 (C-X-C motif chemokine ligand 2)
- CEBPZ (CCAAT enhancer binding protein zeta)
- GSTZ1 (glutathione S-transferase zeta 1)
- RELB (RELB proto-oncogene, NF-kB subunit)
- GPER1 (G protein-coupled estrogen receptor 1)
- NOTCH1 (notch receptor 1)
- IDE (insulin degrading enzyme)
- C2CD2 (C2 calcium dependent domain containing 2)
- DHX29 (DExH-box helicase 29)
- SYNE2 (spectrin repeat containing nuclear envelope protein 2)
- CDC25B (cell division cycle 25B)
- DENND2D (DENN domain containing 2D)
- SFTPB (surfactant protein B)
- CIAO3 (cytosolic iron-sulfur assembly component 3)
- LOC122526780 (uncharacterized LOC122526780)
- ABCC5 (ATP binding cassette subfamily C member 5)
- CHMP6 (charged multivesicular body protein 6)
- SGCB (sarcoglycan beta)
- NOSIP (nitric oxide synthase interacting protein)
- MYCBP2 (MYC binding protein 2)
- RAP1GAP (RAP1 GTPase activating protein)
- H2BC12 (H2B clustered histone 12)

Decreased expression (22):
- IARS2 (isoleucyl-tRNA synthetase 2, mitochondrial)
- KDM3A (lysine demethylase 3A)
- SCAND1 (SCAN domain containing 1)
- TARBP1 (tRNA guanosine 2 -O-methyltransferase TARBP1)
- COG2 (component of oligomeric golgi complex 2)
- PCNA (proliferating cell nuclear antigen)
- CNDP2 (carnosine dipeptidase 2)
- ST6GALNAC2 (ST6 N-acetylgalactosaminide alpha-2,6-sialyltransferase 2)
- EIF5 (eukaryotic translation initiation factor 5)
- FHL2 (four and a half LIM domains 2)
- RNF167 (ring finger protein 167)
- YTHDF1 (YTH N6-methyladenosine RNA binding protein F1)
- FGFR4 (fibroblast growth factor receptor 4)
- HSD17B11 (hydroxysteroid 17-beta dehydrogenase 11)
- PPP2R5A (protein phosphatase 2 regulatory subunit B'alpha)
- CCNB2 (cyclin B2)
- POLG2 (DNA polymerase gamma 2, accessory subunit)
- IDH1 (isocitrate dehydrogenase (NADP(+)) 1)
- TLR4 (toll like receptor 4)
- YME1L1 (YME1 like 1 ATPase)
- ALDH7A1 (aldehyde dehydrogenase 7 family member A1)
- DDX3Y (DEAD-box helicase 3 Y-linked)

Gene set: CRCGN014_HEPG2_24H:A23
2,4-diaminotoluene 39.2 um perturbation at 24 h in HEPG2 (Carcinogenome)
